Organism: Homo sapiens
Source: Enrichr library LINCS L1000 Chem Pert
Set type: genes differentially expressed after treatment with a drug or compound
Resource: https://clue.io/

Up-regulated or higher (7):
- ERLIN1 (ER lipid raft associated 1)
- CIB2 (calcium and integrin binding family member 2)
- CDHR1 (cadherin related family member 1)
- PTK2B (protein tyrosine kinase 2 beta)
- ANO2 (anoctamin 2)
- ANK2 (ankyrin 2)
- GATA3 (GATA binding protein 3)

Down-regulated or lower (3):
- MAPKAPK2 (MAPK activated protein kinase 2)
- ATP6V0A1 (ATPase H+ transporting V0 subunit a1)
- NUS1P3 (NUS1 pseudogene 3)

Gene list: CPC009 PC3 6H-BRD-K01834163-10.0
